# BRD-K96778649_-666_HEPG2_6.0_h_10.0_um

Organism: Homo sapiens
Source: Harmonizome dataset LINCS L1000 CMAP Signatures of Differentially Expressed Genes for Small Molecules
Set type: small molecule perturbation
Association: gene-small molecule associations by differential expression of gene following small molecule perturbation
Measurement: gene expression by L1000 assay

Increased expression (44):
1060P11.3 ABCC5 ADM AKR1B1 ALDH1A1 AQP1 AQP3 BPGM CA2 CD59 CEACAM5 CEACAM6 CLCA4 CLIC4 COCH CTTN CXCL5 GPM6B GUSBP11 IGHM IGLL1 IKZF1 IL7R LTF MAP7
MARCKS MIR22HG MMD NPTX2 PIP PLAGL1 PRDX1 PRG2 PSMD2 RBPMS RNASE4 RTN4 S100P SLC6A8 SNX11 TOX3 TUBB2A VAT1 ZFAND5

Decreased expression (22):
ALOX5, CADM1, CDC42EP3, CDH3, CPVL, DTX4, EMP2, FLRT2, FOS, FSD1, G0S2, HERC5, IFI16, PLCB1, PTGDS, PTGER3, PTP4A3, RAMP1, SERPINA1, SFRP1, VAV3, XIST
